Organism: Mus musculus
Source: Enrichr library RNAseq Automatic GEO Signatures Mouse
Set type: genes differentially expressed between conditions of a GEO RNA-seq study

Up-regulated or higher (250):
Paqr9, Pdrg1, Kcnq1, Utp14b, GM10719, Irx4, Amer1, Adamts7, Phldb1, Gm5881, Trim7, Grcc10, Ank1, Arhgap32, Acsf2, Thbs2, Atcay, Ephx2, Rbmx, Dlx6, GM10721, Lgals4, Aqp3, Pirt, Gfra1,
Rpl14-ps1, Fign, Manf, Tomm40l, Gatd3a, Entpd5, Srrt, Fkbp10, Or52a24, Ssr1, Gar1, Lrrc39, Sltm, Tsc22d4, Scaf1, Fyco1, Hsp90b1, Hmgb3, Mrpl28, Gm10118, Zc3h6, Myh7b, Gata4, Trabd2b, Hmcn1,
Phyhip, Cnga1, Pde4a, Cirbp, Rxrg, Oplah, Lhx5, Slc41a1, Ccdc7a, Ehbp1, Ndufb2, Kidins220, Aplp2, Slc12a7, Chrm2, Pex19, GM10718, Etfb, Acaa2, Hand2, G0s2, Ptgr3, Mrpl18, Maoa, Dbi,
Vps13d, Ggnbp1, Lat2, Cdk8, Smim5, Acadm, Scn4b, Dip2c, Efr3b, Rpl27rt, Mgat5, Akap1, Wsb2, Gm4962, Dsc2, Glrb, Acadvl, Fbxo45, Ush1c, Eci1, Kif6, Ppp1r14c, Cacnb2, GM10715, Cpt1b,
Dot1l, Vwa8, Ech1, Ark2c, Crat, Crip2, Six2, Plce1, Pde11a, Zfp972, Uba1y, Magt1, Ky, Ciart, Inmt, Atp5mg, Slc4a3, Tro, Gal3st3, Slc39a7, Per3, Tnnt2, Hspa5, Ccdc127, Cluh,
Dpysl4, Tfrc, Trim43a, Gm4895, GM21738, Mrgprc2-ps, Rpl41, Rnf207, Parn, Carns1, Srpk3, Akap8, GM10801, Acadl, Egf, Dctn6, Zbtb22, Itgb1bp2, Gm7336, Cnot3, RP23-74O12.8, Bhlhe41, Usp5, Tnni3k, Pex11a,
Srd5a3, Arhgap21, Cdk6, Optc, Gm14391, Uqcc1, Anxa11, 2310022B05Rik, Lmo7, Ift70b, Klhdc7a, Slc66a2, Hyou1, Nfic, Gm28557, AC168977.1, Pfkfb1, Mtss1, Perm1, Acot2, Gatb, Atp2b4, Snd1, Lbh, Adamtsl3,
Fgf16, Hadha, Klhl30, AC109138.1, Gm6505, Arhgef19, Syncrip, GM10800, Magi3, Actr3, Gp1ba, Hsd17b11, Trabd, Ppa2, Prrc2a, Ppl, Shcbp1, Acsf3, Unc45a, Lrrc15, Cd3d, Usp17la, Erc1, Colq, Tenm1,
Hsd17b7, Sf3a1, Alas1, Ppargc1b, Plcb2, Uvssa, Pakap, Scd4, Prickle3, Rbm20, Decr1, Alpl, Fbp2, Gpr22, Arl2, Impa2, Popdc2, Kctd1, Rbm3, Cplx2, Zfp521, Qdpr, Aldh5a1, Cuedc2, Etfdh,
Fam174b, Plekhh3, Sugp2, Mettl14, Pdia3, Lingo3, Kcnj5, Csf2rb2, Gm6104, Celf1, Cacna2d2, Hycc1, Dbp, Anp32e, Mrpl48, Akap8l, Ccr2, Scin, Gmeb1, Gja1, H4c16, Hoxb9, Gm2673, Zic1, Edaradd

Down-regulated or lower (250):
9530068E07Rik A930018M24Rik Abat Abcc4 Abhd4 Abra Ace Ackr3 Actc1 Adam15 Adamts5 Adgrl4 Amz2 Angptl4 Apobec2 Arhgap20 Arid5a Arrdc3 Arsk Art5 Asb11 Atg13 Atp6v1b2 Aup1 Bach1
Banf1 BC005537 Bdh1 Blmh Bmal1 Bmp7 Bnip3 Cav1 Ccn1 Ccn2 Ccng2 Cdkn1b Chchd5 Clic5 Cnnm3 Col14a1 Ctsd Ctsl Ctss Cyria Dagla Dctn4 Ddi2 Depdc7 Dhrs3
Dnai4 Dusp18 Dusp4 Dzip3 Egfr Ehd2 Ehhadh Ell Elovl5 Eng Erp44 Ezh1 Fam124b Fasn Fbln1 Fbn1 Fbxo30 Fbxo32 Fcer1g Fcrl2 Fermt2 Fgl2 Fmo5 Fn1 Fosl2
Foxo1 Ftl1 Gabarap Gabarapl1 Gapdh Gbp6 Gclm Gja4 Gm10221 Gm13167 Gm16867 Gm4149 Gm4204 Gm6793 Gm7331 Gna13 Gpx3 Grin2b Gvin2 Gyg1 H2bc6 Hbegf Herc6 Herpud1 Hmox1
Hspa4l Hsph1 Ifi30 Ifit3b Il6st Iqgap2 Irs1 Irs2 Isyna1 Itga1 Itga9 Itgb5 Jak1 Kcnip2 Klf3 Klf7 Klhl21 Klhl24 Klhl31 Klhl34 Klhl7 Lama5 Limd1 Lmo4 Ltbp4
Ly6a Ly6c1 Ly6e Maff Map3k5 Mapkapk2 Mcc Mfap5 Mgll Mier1 Mknk2 Mllt1 Mlxipl Mospd1 Mpp7 mt-Nd4l Mt1 Mt2 Mterf2 Myot Ndn Nedd1 Nedd9 Nfatc3 Nfil3
Myc Npas2 Nrg1 P4ha1 Pakap Pcp4l1 Pdgfd Pdk4 Pdlim3 Phaf1 Pip4p2 Plekhg1 Pnpla7 Pnrc1 Popdc3 Ppm1e Prag1 Prxl2c Ptk2b Ptp4a1 Pxk Ranbp9 Rbl2 Rc3h1 Retreg1
Rflnb Rhoj Rhou Rnf103 Rnf114 Rnpep RP24-285L8.2 Rpl34 Rps5 Rusc2 Sec23a Selenop Sema5a Spic Serpinb9 Serping1 Sgo2a Sgpp1 Sidt2 Sik3 Slc17a5 Slc24a2 Slc35e1 Slc7a6 Slco3a1
Smurf2 Sorl1 Sox18 Ssh2 Susd6 Tbc1d4 Tcp11l2 Tecrl Tlr4 Tm6sf1 Tmem106b Tmem131 Tmem140 Tmem144 Tmem181a Tmem184b Tmem71 Tmtc1 Tpt1 Trafd1 Trappc8 Trim30a Trim59 Trim63 Trp53i11
Tsga10 Tspan6 Twf2 Ubc Ube2a Ube2h Ugcg Uhrf2 Ulk1 Utp4 Vcan Vgll3 Vwa3a Wac Wipf3 Wnk1 Xk Ypel2 Ypel3 Zc2hc1a Zfand5 Zfp141 Zfp369 Zfp708 Zkscan17

Gene set: Cytosine Alpha-Ketoglutarate Tet-Tdg Reactivation GSE106180 2
Study: GSE106180
